BE-04-AN21_1uM
Homo sapiens, Harmonizome dataset NIBR DRUG-seq U2OS MoA Box Gene Expression Profiles

Dose=1uM, Mdm2 p53-binding protein inhibitor targeting MDM2 (Novartis)

Set type: drug perturbation
Association: gene-drug perturbation associations by differential expression of gene following drug perturbation
Measurement: gene expression by RNA-seq

Increased expression (127):
- FDXR (ferredoxin reductase)
- CDPF1 (cysteine rich DPF motif domain containing 1)
- S100A2 (S100 calcium binding protein A2)
- CST3 (cystatin C)
- CSNK2B (casein kinase 2 beta)
- TIMP1 (TIMP metallopeptidase inhibitor 1)
- PMEPA1 (prostate transmembrane protein, androgen induced 1)
- GPX1 (glutathione peroxidase 1)
- KRT17 (keratin 17)
- TP53I3 (tumor protein p53 inducible protein 3)
- SERPINE1 (serpin family E member 1)
- TGM2 (transglutaminase 2)
- BAX (BCL2 associated X, apoptosis regulator)
- S100A6 (S100 calcium binding protein A6)
- PHLDA3 (pleckstrin homology like domain family A member 3)
- RPS19 (ribosomal protein S19)
- HRNR (hornerin)
- NDUFAF8 (NADH:ubiquinone oxidoreductase complex assembly factor 8)
- RPS27L (ribosomal protein S27 like)
- PHPT1 (phosphohistidine phosphatase 1)
- MYL12B (myosin light chain 12B)
- REXO2 (RNA exonuclease 2)
- KRTAP2-3 (keratin associated protein 2-3)
- MVP (major vault protein)
- APRT (adenine phosphoribosyltransferase)
- SYTL1 (synaptotagmin like 1)
- KRT81 (keratin 81)
- NNMT (nicotinamide N-methyltransferase)
- C19orf33 (chromosome 19 open reading frame 33)
- ANXA2 (annexin A2)
- GALE (UDP-galactose-4-epimerase)
- GPC1 (glypican 1)
- LRP10 (LDL receptor related protein 10)
- SDC4 (syndecan 4)
- PRAF2 (PRA1 domain family member 2)
- PDLIM4 (PDZ and LIM domain 4)
- MT1E (metallothionein 1E)
- ZNF593 (zinc finger protein 593)
- RPL37 (ribosomal protein L37)
- SSR4 (signal sequence receptor subunit 4)
- MIMS2 (mitochondrial inner membrane structural 2)
- FRMD6 (FERM domain containing 6)
- SHC1 (SHC adaptor protein 1)
- PRAMEF9 (PRAME family member 9)
- FHL2 (four and a half LIM domains 2)
- LGALS7B (galectin 7B)
- CCL3 (C-C motif chemokine ligand 3)
- CYFIP2 (cytoplasmic FMR1 interacting protein 2)
- EPHA2 (EPH receptor A2)
- IL18 (interleukin 18)
- MXD4 (MAX dimerization protein 4)
- RPL19 (ribosomal protein L19)
- NME1 (NME/NM23 nucleoside diphosphate kinase 1)
- RHOC (ras homolog family member C)
- LGALS3BP (galectin 3 binding protein)
- RPL13A (ribosomal protein L13a)
- MICALL1 (MICAL like 1)
- NOP53 (NOP53 ribosome biogenesis factor)
- CCL4 (C-C motif chemokine ligand 4)
- PADI4 (peptidyl arginine deiminase 4)
- MT2A (metallothionein 2A)
- PLD6 (phospholipase D family member 6)
- SUGCT (succinyl-CoA:glutarate-CoA transferase)
- SEMA3B (semaphorin 3B)
- KRT18 (keratin 18)
- GDF15 (growth differentiation factor 15)
- CCND1 (cyclin D1)
- VPS28 (VPS28 subunit of ESCRT-I)
- YBX1 (Y-box binding protein 1)
- CD59 (CD59 molecule (CD59 blood group))
- EPS8L2 (EPS8 signaling adaptor L2)
- MRPL13 (mitochondrial ribosomal protein L13)
- LCE1B (late cornified envelope 1B)
- INKA2 (inka box actin regulator 2)
- ROMO1 (reactive oxygen species modulator 1)
- ARHGAP30 (Rho GTPase activating protein 30)
- PRAMEF8 (PRAME family member 8)
- NECTIN4 (nectin cell adhesion molecule 4)
- PLK3 (polo like kinase 3)
- KRT34 (keratin 34)
- PIDD1 (p53-induced death domain protein 1)
- MRC2 (mannose receptor C-type 2)
- TRIP6 (thyroid hormone receptor interactor 6)
- MBD3L3 (methyl-CpG binding domain protein 3 like 3)
- MAPKAPK3 (MAPK activated protein kinase 3)
- RPL35 (ribosomal protein L35)
- TAC4 (tachykinin precursor 4)
- SCAMP3 (secretory carrier membrane protein 3)
- IFI27L2 (interferon alpha inducible protein 27 like 2)
- CCND2 (cyclin D2)
- S100A11 (S100 calcium binding protein A11)
- ITGA3 (integrin subunit alpha 3)
- GSN (gelsolin)
- AHNAK2 (AHNAK nucleoprotein 2)
- NTPCR (nucleoside-triphosphatase, cancer-related)
- CSNK1E (casein kinase 1 epsilon)
- CTSB (cathepsin B)
- LYPLA2 (lysophospholipase 2)
- NPDC1 (neural proliferation, differentiation and control 1)
- CD82 (CD82 molecule)
- NIBAN2 (niban apoptosis regulator 2)
- PLIN5 (perilipin 5)
- CCN2 (cellular communication network factor 2)
- RPSA (ribosomal protein SA)
- CATSPER1 (cation channel sperm associated 1)
- SNED1 (sushi, nidogen and EGF like domains 1)
- GLS2 (glutaminase 2)
- MUC2 (mucin 2, oligomeric mucus/gel-forming)
- RHOF (ras homolog family member F, filopodia associated)
- TAGLN (transgelin)
- OSCAR (osteoclast associated Ig-like receptor)
- CMBL (carboxymethylenebutenolidase homolog)
- TNIP1 (TNFAIP3 interacting protein 1)
- SPANXB1 (SPANX family member B1)
- FITM1 (fat storage inducing transmembrane protein 1)
- RPL31 (ribosomal protein L31)
- LPXN (leupaxin)
- VGF (VGF nerve growth factor inducible)
- NUPR1 (nuclear protein 1, transcriptional regulator)
- SDC1 (syndecan 1)
- PARD6G (par-6 family cell polarity regulator gamma)
- HS1BP3 (HCLS1 binding protein 3)
- HLA-B (major histocompatibility complex, class I, B)
- KANK3 (KN motif and ankyrin repeat domains 3)
- CYSRT1 (cysteine rich tail 1)
- RPS5 (ribosomal protein S5)
- S100A10 (S100 calcium binding protein A10)

Decreased expression (154):
CENPM, DHRS2, TK1, BIRC5, TUBB4B, RRM2, CDC20, MYBL2, STMN1, MXD3, TACC3, TUBA1B, CDCA8, PHGDH, TROAP, MCM7, TUBB, TUBA3C, CDCA3, UBE2C, DTYMK, SIVA1, NCAPH2, E2F1, HJURP,
TMSB4X, UBE2S, BCL2L12, PRR11, CENPX, ANAPC11, MCM3, HNRNPD, CNN1, TUBB2B, PLK1, JPT1, PCLAF, MAZ, CDCA5, TPX2, PKMYT1, KIF22, MELK, CENPA, FEN1, HAUS8, TFDP1, KIF2C, CENPF,
DCTN3, SLC12A7, CALM3, CDKN3, HMGB2, GTF3C5, GINS2, NES, CCNB1, POLE, MKI67, AURKB, SH3D19, CBX2, KIF4A, SAFB, PHF19, DNMT1, CSE1L, HSPA1A, DNAJC9, PAFAH1B3, PIF1, PIMREG, PLCXD1,
SNRNP70, PTTG1, CDK1, CHD4, PSRC1, UBB, TUBA1C, KIF20A, KIF18B, RFC2, SUN2, SEPHS1, FANCD2, PRDX1, CENPO, NCAPD2, SMARCB1, RNASEH2A, PTMA, SUV39H1, NCAPH, FANCA, MAB21L4, MCM6, PPM1G,
SAE1, FOXM1, SF3B4, ZWINT, EXOSC2, VPS72, KNSTRN, KPNA2, TCF19, CXCL14, NUDT1, RHNO1, APOBEC3B, POLR2J, EEF1A2, RANGAP1, CDCA2, HSD17B4, ESPL1, TEDC2, PSMG3, HDGF, CDKN2C, BMP4, DLGAP5,
MARCKSL1, EIF3C, RAD21, KIFC1, KIF11, MAD2L2, KPNB1, MEA1, WDR62, MTHFD1, HIRIP3, FKBP4, XRCC6, COMMD4, PARP2, GTSE1, MCM5, TRMU, HNRNPUL1, TTF2, NUP62, NOP56, RECQL4, SELENOO, RRAD,
TPI1, RNF26, KRT10, KCNJ3
